Organism: Homo sapiens
Source: Harmonizome dataset NIBR DRUG-seq U2OS MoA Box Gene Expression Profiles
Set type: drug perturbation
Association: gene-drug perturbation associations by differential expression of gene following drug perturbation
Measurement: gene expression by RNA-seq

Increased expression (1):
- RPL15 (ribosomal protein L15)

Decreased expression (2):
- SLC25A3 (solute carrier family 25 member 3)
- IKBKB (inhibitor of nuclear factor kappa B kinase subunit beta)

Gene list: BC-65-QR83_0.1uM
Dose=0.1uM, Pregnanolone, GABA(A) Receptor Modulators targeting GABRA1, GABRB2 (Novartis, 31402)
Link: https://pubchem.ncbi.nlm.nih.gov/compound/31402
